LJP006 A549 24H-AS-605240-10
Homo sapiens, Enrichr library LINCS L1000 Chem Pert

Set type: genes differentially expressed after treatment with a drug or compound
Resource: https://clue.io/

Up-regulated or higher (77):
ZNF185 TXNIP RUNX1 FADS3 CCN3 ABAT SPINK2 TMT1A MFAP5 SYNGR3 SOX4 CLU GOLGA8A TFF1 SULT1A1 GLUL SCD IKZF1 RHOB LOX OPTN TJP2 VAT1 DRC9 HOXA5
TSKU SERPINA3 RASGRP1 NUPR1 GSTA1 CRYAB AOC1 CYFIP2 PXDN DDX17 F13A1 NEAT1 PSD3 SLC1A1 RETREG1 ACSL1 KAZN MAPK13 IFI27 DNAJB2 NREP TSC22D3 PHYH KIF5C MAPKAPK2
COMT RARRES1 DEPP1 C1orf116 IFI44L LCN2 MME PSCA KRT7 SPON2 CD24 ATP6V1D HSPB8 HMOX1 SELENOP PDCD4 PPFIBP2 LAMA3 ATF3 SERPINA5 MUC1 SERPINE1 BHLHE41 VLDLR PSMB8
MAGEA6 MTSS1

Down-regulated or lower (46):
- IER2 (immediate early response 2)
- MRPS2 (mitochondrial ribosomal protein S2)
- NTS (neurotensin)
- MCM6 (minichromosome maintenance complex component 6)
- MCM5 (minichromosome maintenance complex component 5)
- IER3 (immediate early response 3)
- SPRED2 (sprouty related EVH1 domain containing 2)
- CCNF (cyclin F)
- MCM4 (minichromosome maintenance complex component 4)
- CCND1 (cyclin D1)
- DUSP6 (dual specificity phosphatase 6)
- ZWINT (ZW10 interacting kinetochore protein)
- ID1 (inhibitor of DNA binding 1)
- RGS2 (regulator of G protein signaling 2)
- SPRY2 (sprouty RTK signaling antagonist 2)
- UBE2S (ubiquitin conjugating enzyme E2 S)
- STEAP1 (STEAP family member 1)
- PHLDA1 (pleckstrin homology like domain family A member 1)
- CDC25A (cell division cycle 25A)
- NR2F1 (nuclear receptor subfamily 2 group F member 1)
- CKLF (chemokine like factor)
- RFC3 (replication factor C subunit 3)
- PDE4B (phosphodiesterase 4B)
- OLFM1 (olfactomedin 1)
- BIRC5 (baculoviral IAP repeat containing 5)
- CDC20 (cell division cycle 20)
- FOSL1 (FOS like 1, AP-1 transcription factor subunit)
- PRPF4 (pre-mRNA splicing tri-snRNP complex factor PRPF4)
- GINS1 (GINS complex subunit 1)
- SHCBP1 (SHC binding and spindle associated 1)
- HMGB2 (high mobility group box 2)
- BRCA1 (BRCA1 DNA repair associated)
- TMEM158 (transmembrane protein 158)
- HSD17B11 (hydroxysteroid 17-beta dehydrogenase 11)
- DKK1 (dickkopf Wnt signaling pathway inhibitor 1)
- IGFBP4 (insulin like growth factor binding protein 4)
- LMNB1 (lamin B1)
- SPRY4 (sprouty RTK signaling antagonist 4)
- CDC6 (cell division cycle 6)
- CD1E (CD1e molecule)
- ECT2 (epithelial cell transforming 2)
- RPA3 (replication protein A3)
- TNFRSF21 (TNF receptor superfamily member 21)
- DTL (denticleless E3 ubiquitin protein ligase adapter)
- GINS2 (GINS complex subunit 2)
- EPHA2 (EPH receptor A2)
